Organism: Homo sapiens
Source: Enrichr library Sciplex Drug Perturbation Signatures 2025
Set type: genes differentially expressed after treatment with a drug or compound
Resource: https://jaspar.elixir.no/

Up-regulated or higher (498):
STEAP1B, LRIF1, NR2F2, CLIP1, BRCA2, DIPK1A, TP53BP1, DCP2, DMXL2, KIF18B, ZMYND8, NME7, SNRPD2, TUBB, ERN1, ROCK2, SKA3, GSTP1, MKI67, IRF2BP2, MAP4K3, ABCC1, KRT19, ASH1L, FBXO42,
INTS13, KIAA0319L, CHAF1A, SNX6, SLC25A43, RTN3, QRSL1, LNPK, MINDY2, AP2S1, SEC24A, FAM13A, ARID3A, KBTBD2, GALNT10, SAMD4B, ALG13, AKAP9, ANGPT1, PLCL1, UBE2L3, CD55, NARS2, AGPAT1, SSR3,
OSBPL5, PPHLN1, HSPA5, CREB3L1, USP8, FER, SLC10A7, DDX23, DENND4A, MRPS34, FTL, SLC35F5, CSDE1, CPED1, HNRNPD, CDC42BPA, NT5C3A, ERO1A, ATP1B3, RASSF3, KMT2E, SEC24C, SESN2, RAB8B, ZNF785,
BACH2, ADAR, NDC1, SLC6A8, KMT2D, IGF1, TXNRD1, ZNF431, DAND5, SREK1IP1, FLOT2, MCAM, OGA, CEP350, ITGB1, ATF7IP2, OAZ1, CLCN7, JARID2, STK40, TBC1D32, NUDT4, RPL18A, PDLIM5, GTF2IRD1,
DNPEP, MARCHF3, SLC4A1, PPP6R3, IGF2BP1, SAMSN1, BRD1, RAB40C, KIFC3, RPLP1, HBZ, COP1, SORBS1, ITPR1, SLC12A6, YWHAZ, ARFGAP3, GRB2, MICAL2, ARHGAP6, HARS1, ECSIT, MCFD2, RCOR1, LPIN2,
EPS15, KIAA0513, XRCC6, IGSF1, PRKCB, DOCK8, FBXW7, TPM3, TRA2A, BCL2L1, MYH10, TRIM27, USP15, GNAQ, FBXO34, FAF2, PPP3CB, CNTRL, TUSC3, PPP1R16B, BCL2L11, KPNA3, KIZ, PPP2R5C, EIF2AK1,
AKNA, ILF2, MTPAP, KCTD9, FBXL13, WAPL, COMMD1, FERMT3, ORC6, RAC2, RAB6A, ZNHIT6, QKI, RBBP4, GNAI3, RAD18, TAGLN2, CDC42SE2, POM121, TUFM, POTEF, RBM39, SLC29A2, BRIP1, RPL3,
CREB3L2, ST6GAL1, PTBP3, BCAT1, VPS13B, TAF15, ELOC, ZNF83, SLC38A6, SLC1A4, NIBAN1, NLK, ATP2A3, FAM193B, CLCN3, PCSK6, FARS2, TMOD3, SSX2IP, CAND1, MAN1A2, SYNRG, CBX5, ZC3H7B, KIF2A,
BCAS3, PDCD2, DSCAM, TRAP1, ALDH1A2, ADH5, OGT, CAMKMT, MTR, ACBD3, INSIG1, PDLIM7, FBXL20, RO60, VMP1, NASP, APBA2, B4GALT5, NPRL3, ATP6V1D, CPEB3, PCNT, ERP29, SPNS1, EPRS1,
IQGAP2, EZR, USP14, UBR3, PLOD3, PTEN, BTBD1, ARHGAP21, EEF2K, RPS11, KHDRBS1, ESYT1, RBM10, PDSS2, HSPG2, DHCR24, SORCS1, SUMF1, STAT3, RAP1B, TM9SF3, MEF2C, MCM9, FAM193A, TERF2,
HDGF, THSD4, ANKRD26, XPR1, ADAM17, SND1, DMD, PPIG, RIOK3, SDHC, SEC63, PPIP5K2, BRD2, TLK1, HECTD1, MAP1B, BPTF, NUP98, PICALM, MAML1, CNOT1, ARID1A, N4BP2L2, OGDH, NUMBL,
P2RX1, SLC39A6, RPL37A, FLNA, DHDDS, AQR, TRIM33, BTBD9, UBR5, GOLGB1, ADD3, ZKSCAN1, UBE3A, TNRC6B, DPYS, DYRK1A, RPL23, HMBOX1, MTHFD1L, FOXO3, RNF19A, RPL11, WDSUB1, PTPRB, PLD3,
SFMBT2, FBXO11, USP32, UBE3C, MED13, PIGL, FRYL, ZNF586, TCF7L2, UBAC1, NDUFV1, DCAF7, SFTPA2, GIT2, RNF111, DYNC2I1, TPX2, USP47, IGF2BP3, LDHD, ACIN1, SEC23IP, SH2B1, RHOG, LONP1,
NCOA6, SUPV3L1, ACTG1, SUGP2, LUC7L, GDF15, CANX, PRDX1, RPTOR, PIGF, TSPAN14, TXNDC12, PRPF6, VEGFA, SLC25A37, DARS2, GAPVD1, RYBP, SPTLC2, HUWE1, AVL9, NDUFAF1, THRAP3, YIPF2, CCDC88A,
MIER1, GAPDH, DIAPH1, IQCB1, GLO1, UBA2, YWHAQ, MAPRE2, NUP153, TPR, ALDH18A1, KMT2A, FANCA, AHCTF1, BMP2K, HP1BP3, DYNC1H1, INTS7, USP1, SEPTIN7, ANAPC5, TMEM181, CLTC, TNFAIP8, MTOR,
ICE2, LARP1, CENPF, ZDHHC20, KNTC1, BAIAP2, NAA15, MAPK1, RAB3GAP1, LOC112694756, UBE4B, AHI1, CTCFL, DRC8, RPRD1B, GMEB1, TGFBR3, CNST, BRCA1, SOX5, PPP1R12B, SNAP29, TMEM131, INTS1, LAMP2,
PTPN11, PTDSS1, TASOR2, WASHC4, ANXA11, CALR, SON, MYO18B, NAP1L1, DNM2, NPEPPS, KTN1, STAT5A, SBNO1, RBMX, TMED8, ARFIP1, FRS2, SF3B3, CIRSR, SCD, SMG5, SLC38A1, MBNL1, GFPT1,
HNRNPA2B1, ACSM3, HPCAL1, RPL12, PTPRR, CMC4, CHTF8, RCSD1, RAPGEF1, PSMA5, CALU, SARS2, GTF2H1, CDC42BPB, NIPBL, CEP135, DDI2, KIAA0753, YARS1, HLCS, PARD3B, GMPR, RPL5, TMEM164, ADGRV1,
GMCL1, UBB, TPT1, NUP155, MRPL52, GALK2, ILKAP, CILP, MED13L, INVS, HAUS2, PPP1R9B, SAMD4A, NAA50, ALDOC, GCLM, SETX, RUNX1, IPPK, WDR43, RLF, DESI2, NF1, ZFC3H1, ARL15,
SPAG9, AARS1, PLEC, SIK2, RPS6KA3, SSH2, LDLR, RSBN1, KIAA0232, FAM76B, NFATC3, YIPF5, G3BP1, MTMR4, SKAP2, CEP83, VIRMA, VKORC1L1, KIFC1, DGKZ, ZNF445, CAVIN1, CHD4

Down-regulated or lower (499):
ABCC5, ABHD18, ABHD2, ABHD5, ABL1, ABL2, ACO2, ACTN4, ADAMTS3, ADGRE2, AFG2A, AGO3, AHCYL1, AHCYL2, AHNAK, ALMS1, ANK1, ANKRD17, ANLN, ANP32B, AP1G1, AP2M1, ARB2A, ARGLU1, ARHGAP24,
ARHGAP25, ARHGEF12, ARIH1, ASPH, ATP2B4, ATXN7L1, BAZ1B, BAZ2A, BCR, BICD1, BICRAL, BIRC6, BLTP1, BLTP2, BRAF, BTRC, CAPNS1, CCDC18, CCDC57, CCNY, CD81, CDC25C, CDK13, CDK19, CDK6,
CDV3, CEP152, CEP170, CEP192, CERS6, CERT1, CFH, CHD1L, CHD7, CHKA, CHST11, CMTM4, CNOT10, CNOT4, COG5, COMT, COPS2, CORO2A, COX6A1, CRKL, CRPPA, CSMD1, CSPP1, CSTPP1, CTBP2,
CTIF, CUL5, CYFIP1, CYRIB, DCAF10, DCAF5, DCAKD, DDX24, DDX56, DFFA, DGKH, DHX34, DIAPH3, DLGAP3, DLGAP5, DNAJC10, DNAJC5, DNAJC7, DNMT1, DTL, EGFL7, EIF2AK4, EIF2B3, EIF3B, EIF4G1,
EIF5B, ELL2, ELOF1, ELOVL5, ELOVL6, EMC3, EML2, EMSY, EPHB6, ERBIN, ERGIC1, ERP44, ETFA, ETV6, EXOC2, EXT2, FADS2, FAF1, FAM117A, FAM133B, FAM171A1, FAM178B, FASTKD1, FBXL17, FBXL5,
FGF13, FKBP15, FLNB, FNBP4, FNIP2, FOSL1, FOXJ3, FOXK2, FYB1, FYCO1, GABPB1, GABRG3, GALNT15, GALNT2, GAN, GART, GCFC2, GCN1, GDA, GDNF, GGA2, GGNBP2, GGPS1, GIPR, GLYAT,
GNGT1, GOT2, GPC5, GPCPD1, GRSF1, GSPT1, H2AZ2, HBE1, HBG2, HDAC8, HERC4, HIP1, HIPK2, HIVEP1, HNRNPA1, HNRNPH1, HNRNPU, HOOK3, HSP90AA1, ICA1, ICE1, IGF2R, ILRUN, IMMP2L, INTS9,
IP6K1, IPO9, IQGAP1, ITFG1, ITM2B, ITSN2, KANK2, KAZN, KCMF1, KCNQ5, KDM1A, KDM2A, KDM4B, KDM5A, KIF13A, KIF1B, KLF1, KLHL24, KMT2C, KRT8, KSR1, LARP4, LEF1, LIMD1, LIMS1,
LMBR1, LRPPRC, LRRC61, LRRC8B, LTBP1, LYN, MACC1, MACF1, MAML2, MAN1A1, MAPKAP1, MBD5, MCPH1, MCU, MDM2, MED12, MED27, MESD, METTL16, METTL2A, MFSD12, MGAT5, MIB1, MIPOL1, MITF,
MLXIP, MOB3A, MOB3B, MPP2, MRPL42, MRTFB, MSI2, MTIF2, MVD, MYB, MYCBP2, MYO19, MYO9A, NACC2, NCALD, NCAPD2, NCKAP1, NCOA3, NCR3LG1, NFAT5, NFIA, NFX1, NFYC, NMD3, NOL4L,
NOP58, NOSIP, NPAT, NPC1, NPTN, NR1H2, NR6A1, NRF1, NSMCE2, NSUN4, NT5DC3, NUBPL, NUCKS1, NUDCD3, NUP210, NUP214, OPA3, PABPC1, PANK3, PBRM1, PDE8A, PDPK1, PDXDC1, PEAK1, PHACTR4,
PHIP, PHTF1, PI4KA, PIBF1, PIF1, PIGU, PKIB, PKP4, PLCB1, PLEKHA5, PLEKHA8, PMEPA1, PMS1, PPARGC1B, PPM1E, PPM1F, PPM1G, PPP1R12A, PPP6R2, PRDX4, PRELID2, PRKAA1, PRKACB, PRKCI, PRKCSH,
PRKDC, PRKRIP1, PSMB7, PSMD14, PSMD2, PSME4, PTGES2, PTK2, PUS7, QSOX1, R3HDM2, RAB27A, RAB3GAP2, RAD21, RAD51B, RAD9A, RALA, RALGAPA1, RANBP1, RAP1GDS1, RASA2, RBM15, RBPJ, RCC1L, RCL1,
RELN, RERE, REST, REV3L, RFX1, RHD, RHOA, RHOH, RICTOR, RNASE3, RNF157, RNF24, ROCK1, RORA, RPAP3, RPL15, RPL28, RPL29, RPL8, RPL9, RPS29, RPS3, RPSA, RRP15, RTCB,
RTN4, RUFY1, SACK1A, SBF2, SCAF4, SCAI, SCFD2, SCG3, SCN9A, SDHB, SEC11A, SEC23A, SEC24B, SEL1L3, SEPTIN9, SERF2, SERGEF, SERPINB1, SERTAD2, SETD3, SF3A3, SFPQ, SHLD2, SLC25A2, SLC25A21,
SLC31A1, SLC7A11, SLC7A6, SLCO2B1, SLMAP, SMAD3, SMARCC2, SMC5, SMYD3, SNX29, SNX9, SOS1, SOX6, SPECC1, SRRM2, SRSF4, SSR1, ST13, ST3GAL2, STAU2, STIL, STIM1, STK24, STT3A, SUPT3H,
SYNJ1, TAC4, TAF1D, TANGO6, TAOK3, TBC1D23, TBC1D5, TBL1XR1, TCFL5, TENM1, TFRC, THEM4, THRB, TMEM161A, TMEM209, TMEM245, TMEM41B, TMEM44, TNIK, TNPO3, TRAPPC10, TRAPPC8, TRAPPC9, TRIM28, TRIM37,
TRMU, TRNAU1AP, TRPC4AP, TRPS1, TRRAP, TSC22D1, TTC1, TTC17, TTC7B, TTF1, TUBA1B, TUBGCP4, TULP4, TUT7, TYW1, TYW1B, UBA6, UBAP2, UBE2D2, UBE2E1, UBE2G2, UBE2N, UBE2Q2, UBR2, UBXN7,
USO1, USP34, USP42, USP48, USP7, VAPA, VAPB, VCL, VCPIP1, VDAC2, VPS13A, VPS13D, VPS54, VRK1, VWDE, WAC, WDFY2, WDR1, WDR26, WDR41, WDR45, WNK1, WWOX, WWP1, XPO5,
XRCC4, XRCC5, YEATS2, YES1, YIPF4, YTHDF2, ZC3HAV1, ZCCHC7, ZDHHC14, ZEB2, ZFAND3, ZMYM2, ZNF106, ZNF124, ZNF195, ZNF292, ZNF367, ZNF41, ZNF609, ZNF638, ZNF644, ZNRF2, ZRANB3, ZYG11A

Gene list: K562 SRT3025 HCL 10NM 24H
